Organism: Mus musculus
Source: Enrichr library RNAseq Automatic GEO Signatures Mouse
Set type: genes differentially expressed between conditions of a GEO RNA-seq study

Up-regulated or higher (250):
Abcd1, Abhd4, Abhd5, Ablim1, Ache, Adam19, Adcy6, Adgrb2, Adgrg6, Akap13, Alas2, Amhr2, Ank1, Anxa6, Aqp2, Arpc4, Asic4, Atn1, Atp6v1d, Blvrb, Brpf3, Btg2, Ca2, Camk2n1, Capza2,
Ccdc149, Cd276, Cdk14, Cdkn2c, Cecr2, Celf2, Cilp, Clstn1, Clta, Cmklr1, Cmtm7, Cnn1, Cnr1, Cobl, Col4a5, Col5a1, Cpq, Crem, Crtc1, Crym, Ctnnb1, Ctse, Cyp26a1, Cyp26b1, Ddr1,
Ddr2, Dennd5b, Dhtkd1, Dipk2a, Dmtn, Dnah6, Dnajb2, Drd2, Dtna, Dusp4, Eef1a2, Egflam, Eif4g2, Enah, Ermap, Fbxo16, Fbxo9, Fech, Fev, Fgfr1, Fgfr2, Fmod, Fn1, Foxd1, Foxp1,
Fras1, Frem1, Frmd4a, Fth1, Fyn, Fzd3, Gabarapl1, Gbp7, Gja1, Gm5843, Gm9240, Gm9791, Gnb5, Gng12, Gprc5c, Grhl3, Hbb-bh1, Hbb-bs, Hivep2, Hmbs, Hoxa1, Hoxa2, Hoxa3, Hoxa7, Hoxc12,
Hs3st3b1, Htra1, Id2, Ids, Ift22, Igf1r, Igfbp5, Insr, Jph4, Kel, Kirrel1, Kit, Lamc1, Laptm4b, Lratd1, Lrfn3, Lrp1, Lrrc4b, Ltbp3, Maged2, Malt1, Map1a, Map4k4, Mcf2, Mcrip1,
Mdk, Mea1, Mertk, Met, Mrc2, Mt2, Mxd4, Myef2, Myo18a, Myo1a, Myo5a, Myo6, Myof, Myzap, Narf, Nbea, Ncoa2, Neo1, Notch2, Nrcam, Nrgn, Oat, Oat-rs1, Oaz2, Obsl1,
Optn, Id3, Osbp2, Pak6, Pbx1, Pbx3, Pde11a, Pdk2, Pepd, Pkdcc, Pak1, Plcl2, Plekha6, Plekha7, Plxnc1, Pnmt, Ppfibp1, Ppp2r2c, Ppp3ca, Prkag2, Prox1, Ptgs1, Ptprf, Ptprn, Ptpru,
Tns1, Ralgps2, Rarb, Rasgrp3, Rbms1, Reln, Rhd, Rnf145, Rragc, Rragd, Rtkn2, Scaf4, Scg3, Sema3f, Sema7a, Sesn3, Sgip1, Sgk1, Sh3bgrl3, Sh3kbp1, Sh3tc2, Skap2, Skil, Slc22a17, Slc22a4,
Slc25a37, Slc2a1, Slc2a3, Slc30a4, Slc39a8, Slc44a1, Slc7a8, Smarca1, Smarcd3, Sorcs1, Sp6, Sp9, Sparc, Sqstm1, Srpx2, Stag1, Stc1, Stk39, Stxbp6, Syne1, Tac2, Tanc1, Tanc2, Tbc1d1, Tent5c,
Thbs1, Timp4, Tinagl1, Tjp2, Tll1, Tlx1, Tmod1, Tnmd, Tpp1, Trim2, Tspan18, Tspan33, Tspan5, Ttll7, Tubb1, Wasf1, Wnk4, Wnt7a, Wnt7b, Zbtb18, Zfp618, Zmynd11, Zp2, Zswim5, Zswim8

Down-regulated or lower (250):
Aars1, Acap1, Acss2, Actr6, Adgrb3, Adk, Adora2b, Agap1, Ahnak, Akr1c20, Angpt1, Ankrd27, Antxr2, Anxa1, Arhgap15, Arhgap18, Arl14epl, Arl4a, Ash2l, Asns, Atf4, Atg4c, Atp2a3, Atp2b4, Atp6v0a2,
Bbc3, BC048546, Bmx, C4b, Cab39l, Calb1, Capg, Cbs, Ccnd1, Ccng1, Cdc42bpa, Cdca7, Cdk6, Cetn3, Cfhr1, Chchd6, Cited2, Clec11a, Cnksr3, Coro1a, Cotl1, Cpap, Cped1, Creb3l1, Dapk2,
Ddah2, Ddit4, Def6, Diaph1, Dlk1, Dnajc19, Dock2, Dock8, Duxbl1, Ehd2, Eif4b, Elovl6, Elovl7, Eml2, Epb41l2, Epcam, Eprs1, Erbb3, Ermp1, Esyt1, Etv4, Exosc8, Fads1, Fads3, Fh1,
Fkbp5, Fmnl1, Fry, Fyb1, Fzd4, Galm, Gars1, Gcat, Glul, Gm10193, Gm11223, Gm13462, Gm13669, Gm6781, Gm7488, Gm7808, Gm7823, Gmfg-ps, Golga2, Gpr85, Gramd4, Grb10, Grid1, Grk2, Gtf2h3,
H2-Q2, Hand2, Hcls1, Hdac7, Herpud1, Hhex, Hmgcr, Hnrnpll, Hpgd, Hspg2, Icam5, Idh2, Ifitm1, Impdh2, Inpp5d, Inpp5j, Iqsec2, Itpr3, Ivns1abp, Jdp2, Kcnh3, Krt16, Kynu, Lactb, Laptm5,
Lbr, Lcp2, Lepr, Lmnb1, Lrba, Lrp8, Fez1, Mapk8, Mars1, Matk, Lpcat4, Med13l, Mef2c, Mknk2, Mlf1, Mmp15, Mmp17, Mpc2, Mthfd1l, Mthfd2, Myb, Myo16, Nampt, Nckap1l, Ndufs2,
Net1, Nfia, Nob1, Myc, Nr6a1, Nts, Nudt3, Oxct1, P2ry1, Papss1, Pcsk9, Pdgfa, Pdgfb, Pdlim5, Pdzd8, Pkp4, Popdc3, Ppm1j, Ppp1r14a, Ppp2r5a, Ppp2r5c, Prg2, Prkar2b, Prkcb, Prkch,
Prss8, Prune1, Prx, Psat1, Ptk2b, Ptprc, Pxn, Pycr1, Rab31, Rbl2, Rchy1, Rcor1, Rhobtb3, Ripor1, Rnf157, Rnf182, Rnf24, Robo2, Rpusd3, Rreb1, Ryr1, Samsn1, Sbno1, Scd3, Sec24d,
Sema4c, Septin8, Sh3bp5, Sh3gl3, Shmt2, Skp2, Slc37a4, Slc38a2, Slc39a3, Slc6a6, Slc7a11, Slc7a1, Slc7a5, Slc9a5, Smagp, Smarca2, Snca, Snrpa1, Snta1, Snx5, Spag9, Spi1, Ssr3, Stac3, Stag2,
Stat5a, Stat5b, Suclg2, Tbc1d4, Tc2n, Tex30, Tmem108, Tmem156, Tmsb10, Tmsb4x, Tnfaip8, Tnfrsf21, Lcp1, Ttc7b, Uqcrc2, Usp21, Vapa, Vav1, Vcl, Was, Xbp1, Yars1, Yes1, Zfp706, Zfpm2

Set: Profiling Stag2 Mutant K562 GSE131448 3
Study: GSE131448
